# STK38 knockdown 96h HCC515

Organism: Homo sapiens
Source: Enrichr library L1000 Kinase and GPCR Perturbations
Set type: genes differentially expressed after knockdown, knockout, mutation or overexpression of the named gene
Resource: https://clue.io/

Up-regulated or higher (300):
ABCC9, ABCD1, ACE, ACTR8, ADM2, ADPRH, AGRP, AGTR2, AKAP6, ALOX12P2, ALPI, ALX4, ANGPT4, ANKRD2, AOC2, ARHGAP1, ARHGEF38, ARR3, ARSB, ASB7, ASIC3, ASIP, ASMTL-AS1, ATXN3L, AVP,
AVPR1B, B3GALT1, BBIP1, BCL3, BMP8A, BPNT1, BPY2, BRD3OS, BTN1A1, BTN2A3P, C22orf46P, C5AR2, CABP5, CACFD1, CACNA1F, CAPN5, CCDC40, CCT8L2, CCZ1, CD209, CDC14B, CDH7, CDK13, CDON, CDX4,
CHRNA4, CHRND, CLDN14, CLIC4, CMA1, CNGB1, COLQ, CPA2, CRTC1, CRYBA1, CRYBB1, CRYGA, CTAGE11P, CTNS, CYP2A7P1, DELEC1, DENND5B, DGKQ, DIS3, DNAJC28, DOT1L, DRD4, DSCR4, DUSP21, DYRK1B,
EHD2, EMC3, EMX1, EPB41L4A, EPM2A, FAM114A2, FAM120C, FAM149B1, FAM182B, FAM186A, FAM215A, FBXW10B, FBXW2, FGF16, FGF8, FHL5, FKBP8, FN3K, FOXB1, FOXD2, FOXD3, FOXH1, FOXL1, FSCN2, GAB1,
GABRQ, GJA5, GLP2R, GLRA1, GNAO1, GNRH2, GPR107, GPR137, GPR21, GPR31, GPR50, GRIK4, GRIN1, GRIN2B, GRIN2D, H4C7, HDGFL3, HEMK1, HEXA-AS1, HEYL, HHLA2, HOXD12, HOXD9, HRC, HSD17B1,
HTR1A, HTR4, IL21, INPPL1, INVS, JAK3, JPH2, KCNC1, KCNH4, KCNJ9, KCNK1, KCNK13, KIF25-AS1, KISS1, KLF12, KLHL35, KLHL4, KRT12, KRT19P2, LARGE1, LBX1, LENEP, LINC00474, LINC03124, LOC100130741,
LOC100131298, LOC100131825, LPL, LRIT1, LRRC3, LRTM1, MACO1, MAP2K7, MAPK4, MAPKAPK5-AS1, MC2R, MED27, MFAP3, MGAT3, MRM1, MRPL41, MYCNOS, MYLK3, NAA60, NBR2, NCKIPSD, NCLN, NDUFAF7, NECTIN1, NKX2-8,
NOP14-AS1, NPBWR2, NPHP1, NR5A1, NR6A1, NTN1, NTN3, NUP214, OCM2, OMP, ONECUT1, OPRL1, OPRM1, OR10H2, OR7C2, OSBPL10, P2RX6, PACC1, PACS1, PAX4, PCDHA9, PCDHGA11, PDE4D, PDE7B, PFKFB1,
PIK3R2, PIN1P1, PKNOX1, PLA2G2F, PPARD, PPP1R37, PPY2P, PRKN, PRKX, PRLH, PSKH1, PVT1, QPCTL, RAB30, RAD51B, RAP1GAP, RAPSN, RASSF8, RBM12B-AS1, RBMY2FP, RELB, RFC1, RIMS1, RNF123, RS1,
RXFP3, RXRG, SACK1E, SARDH, SCAND2P, SCCPDH, SCTR, SH3GL1, SHH, SLC12A3, SLC12A4, SLC25A42, SLC2A4, SLC35F6, SLC4A5, SLC5A4, SLC7A4, SLC9A3, SMG7-AS1, SNTB2, SORBS3, SOX1, SOX14, SPAG11A, SSTR1,
SSX7, ST3GAL4, ST8SIA2, STK38, SURF1, SYDE1, SYNGR4, TBC1D22A, TCF3, TECTA, TEX28, THAP3, THRB, TIGD6, TJP1, TMEM238L, TMEM242, TMEM8B, TNFRSF4, TNMD, TNP2, TP53BP2, TRBV10-2, TRIM26, TRMO,
TSSK2, TTC22, UBE2O, VAV2, VENTXP1, VIPR2, WNT1, WNT6, ZFP2, ZFR2, ZNF205-AS1, ZNF222, ZNF235, ZNF3, ZNF335, ZNF343, ZNF358, ZNF41, ZNF442, ZNF471, ZNF549, ZNF771, ZNF778, ZP2, ZSCAN32

Down-regulated or lower (300):
ACOT11, ACTG1, ADAM20, ADM, ADRA2B, ADRB3, AGO4, AKR7A2, AMELY, ANKMY1, APAF1, ARAP1, ARHGAP11A, ARHGEF1, ARL3, ARNT2, ATXN3, B3GALT4, BARX2, BAZ2A, BCL2, BCL7C, BNC1, BRF1, C13ORF41,
C14ORF56, C3orf36, CACNG5, CADM4, CALCR, CALML3, CAPZB, CARD14, CASC3, CASZ1, CBR4, CD207, CD244, CD300A, CDKN2D, CDT1, CEMP1, CENPO, CEP164, CEP250, CETN3, CHRNA10, CINP, CLN8, CNDP2,
COL19A1, COLEC10, COPS7B, CPSF4, CPVL, CRCP, CSNK2A1, CXCR3, CXXC1, DDAH1, DDX24, DEF6, DHODH, DHRS1, DHX34, DIAPH2-AS1, DMC1, DNAJC6, DUSP14, EDEM1, EED, ELAC2, ELOVL5, EMC1, EPHB3,
EPO, ESRRA, EXOC5, EXOC6B, EYA3, FAM66D, FANCA, FANCE, FBXO42, FKBP4, FKBPL, FUZ, GABRG2, GART, GCNT4, GET1, GGA3, GIPR, GMNN, GNL3LP1, GNPTAB, GOLGA5, GPR45, GPRIN2, GRK3,
GRM8, GRTP1, GTF2E2, GUCY1B2, HAGH, HAND2, HAUS5, HCRT, HIVEP3, HLA-DOA, HLA-DRB6, HNRNPA0, HNRNPUL2, HOXC13, HUNK, HUWE1, IGH, IKZF2, IL12A, IL37, INSRR, IQSEC3, ITPK1, JUN, KAT2A,
KAT8, KCNA10, KCNC3, KCNK7, KCTD2, KDM1A, KHK, KIAA0586, KLF8, KLKB1, KRT18, KRT32, KRT35, KRT37, KRT84, KRT9, LAMB4, LILRA1, LINC02249, LOC100130331, LOC100287483, LOC100288594, LOC157562, LOC730227, LOC79999,
LRRC14, LRRC41, LTB4R, LY6G6C, LYPLA2P1, MAFK, MAGEC2, MAP4K2, MASP2, ME3, MED20, MEST, MFNG, MGAT5, MKRN3, MLLT10, MMP27, MON2, MOSPD3, MPPED1, MRPL20, MS4A5, MSI1, MTF1, MTMR10,
MTNR1B, MTOR, MYC, MYO5A, MYO7A, NEMF, NPAT, NRF1, NTF3, OR1F2P, OR52A1, OR7C1, OTUB2, OVOL2, PANK2, PARD6B, PBX2, PCBD1, PCYT1A, PDCD11, PDE1C, PEG10, PEX5, PFKFB2, PHF8,
PKP3, PLCB2, POLR3G, PPFIA3, PPP1R3D, PPP2R5E, PPP4C, PRIM2, PRSS12, PSMD13, PTPN11, PTPRJ, QSER1, QTGAL, RAB33B, RAC3, RAD51D, RAN, RARS2, RASSF9, RBFA, RCE1, RECQL4, RFX3, RGCC,
RITA1, RNASEH2B, RND3, ROM1, RORB, RPL15, RPL18, RPS24, RPS6, RREB1, RRM2, RRN3P1, RSU1, RTEL1, RUFY3, RUNX1, SAA3P, SCAMP1, SCLY, SEL1L, SIVA1, SLC17A9, SLC18A3, SLC28A1, SLC35F2,
SLC39A9, SLC7A5, SLC9A5, SLC9A7, SNORA21, SOCS7, SPSB3, SRF, SRRT, SSX3, STEEP1, STIP1, SYT13, TAAR3P, TBX6, TEDAR, TFE3, TGFBRAP1, TIMELESS, TMSB4Y, TNIP3, TP53AIP1, TRAPPC8, TRDMT1, TRIM48,
TRMT61A, TRPC4AP, TUB, U2AF2, UBR4, UBXN1, ULK2, URB1, USP22, USP49, UTS2, VAV1, VPS51, WASHC4, WDR4, XIAP, XRCC3, XYLB, ZBTB40, ZC3H7B, ZMYM1, ZNF280A, ZNF280B, ZNF334, ZNF639
